Organism: Homo sapiens
Source: Harmonizome dataset CM4AI KOLF21J CRISPRi Gene Perturbation Atlas
Set type: gene perturbation
Association: gene-gene perturbation associations by differential expression of gene A following perturbation of gene B
Measurement: gene expression by RNA-seq

Increased expression (222):
AKR1C1, TIMD4, OCSTAMP, KYNU, LRRC72, ZAR1L, ATOH1, GDF7, ACOT12, CELA1, KCNE2, RGPD3, FABP2, SSTR5, UTS2, C7orf57, LYNX1, UNC45B, CXCL2, IL1R2, CPLX1, RPEL1, GHRH, IRX5, CD226,
NLRP8, ASIC4, SERPINC1, GPRC5D, SSX3, TSSK1B, ZC2HC1B, STAP1, IKZF3, CSNK2A3, GSTT2, MAS1, ITIH2, STEAP4, SPAG6, SPAG8, ABCB11, MUSK, THPO, AGTR1, SOX1, SLC6A3, ZNF503, MS4A4A, SCG2,
FBXL8, AWAT1, OR5P3, TPBGL, PDILT, DAO, LOC124901449, PCDHA8, PCDHA7, RAB44, LIPK, RLBP1, BBS5, CD1C, FBXW10, EXOC3L1, LRRC56, MBD3L3, SLC22A13, EPHX4, DMRTC1B, LRG1, MS4A13, OR10A2, FAM186A,
SOX18, SPINK6, SCGB3A1, FGL2, MUC6, PCDHB6, MYH13, HGD, HGF, RSPO1, TBC1D10C, ITGB7, CPA1, CASP5, HTR1B, PDCD1LG2, GSTA2, PRSS38, PRSS37, SAMD7, DERPC, C20orf144, ERICH6B, NPFFR1, POU2AF1,
STYXL2, PCDHGA2, SHISA8, AGXT2, TACO1, PRH2, NT5C1B, LITAFD, SPMIP10, LRRC26, GALNTL5, DMRTB1, SPATA31G1, SIDT1, ITGAL, WASL-DT, SYT5, H2BC3, CTSF, F13B, DAW1, TMPPE, LORICRIN, RBBP8NL, LY6G6D,
ERVV-2, ACSBG2, GREM1, KCND3, ACTR3C, SLC7A4, IMPG2, NUTM2F, CROCC2, LY6K, DMTN, SYT15, CCDC42, NPAS4, TGM1, TMPRSS12, ALLC, C10orf90, NNMT, MOV10L1, TRPM8, HNF1B, PRSS55, TTR, SLC40A1,
DDC, CSTA, MT4, KCNS2, CTAGE9, HSPA1L, NOX1, HAO2, DNAAF1, TAF9B, ENKUR, GP1BB, FNDC1, FNDC8, AKR1B15, ABCG8, SLC2A5, KAZALD1, MROH8, TRIM34, ITGA7, C1QTNF7, MTCH1, DYDC1, OLFM3,
RSPRY1, USP7, PABIR1, WHRN, SLC51A, MPHOSPH8, HDAC8, FBXO7, KIF14, SP100, TLE6, MBLAC1, CYTIP, UBE2L5, SLC25A53, R3HCC1L, ATPSCKMT, HMGN2, ARMCX5, FZD2, NSG1, BRF1, CABP1, PRRC2A, RERG,
LEMD3, MYOT, ATP11C, SYT1, MGST1, CNOT11, CSF2RA, PDZD4, PKNOX2, CRISPLD1, GCNT4, B3GAT2, ERAL1, RPS21, RGS19, TPGS1, NUDCD1, ID3, SFXN2, MPHOSPH10, INA, EPDR1

Decreased expression (96):
- PRSS22 (serine protease 22)
- RNF222 (ring finger protein 222)
- SH3RF2 (SH3 domain containing ring finger 2)
- ALOX15B (arachidonate 15-lipoxygenase type B)
- SNPH (syntaphilin)
- KCNJ2 (potassium inwardly rectifying channel subfamily J member 2)
- MRPL53 (mitochondrial ribosomal protein L53)
- NLRC3 (NLR family CARD domain containing 3)
- HYAL1 (hyaluronidase 1)
- MCOLN3 (mucolipin TRP cation channel 3)
- TMEM200C (transmembrane protein 200C)
- BMP5 (bone morphogenetic protein 5)
- EYA4 (EYA transcriptional coactivator and phosphatase 4)
- OTX1 (orthodenticle homeobox 1)
- WAS (WASP actin nucleation promoting factor)
- ICAM1 (intercellular adhesion molecule 1)
- CHRNA10 (cholinergic receptor nicotinic alpha 10 subunit)
- SLC22A9 (solute carrier family 22 member 9)
- CHRNB2 (cholinergic receptor nicotinic beta 2 subunit)
- MYO16 (myosin XVI)
- HES4 (hes family bHLH transcription factor 4)
- MISP3 (MISP family member 3)
- PLA2G2C (phospholipase A2 group IIC)
- PABPC1L2A (poly(A) binding protein cytoplasmic 1 like 2A)
- FAM107A (family with sequence similarity 107 member A)
- POFUT2 (protein O-fucosyltransferase 2)
- WNT4 (Wnt family member 4)
- JPT2 (Jupiter microtubule associated homolog 2)
- ZNF835 (zinc finger protein 835)
- UPK1B (uroplakin 1B)
- SPDYE17 (speedy/RINGO cell cycle regulator family member E17)
- AGT (angiotensinogen)
- SLC6A1 (solute carrier family 6 member 1)
- SYNPO (synaptopodin)
- AKR7L (aldo-keto reductase family 7 like (gene/pseudogene))
- GLUD2 (glutamate dehydrogenase 2)
- SLC22A14 (solute carrier family 22 member 14)
- CFAP69 (cilia and flagella associated protein 69)
- C5orf58 (chromosome 5 open reading frame 58)
- CFAP73 (cilia and flagella associated protein 73)
- TTI2 (TELO2 interacting protein 2)
- RPS3 (ribosomal protein S3)
- NINJ1 (ninjurin 1)
- SUMO1 (small ubiquitin like modifier 1)
- TUBB3 (tubulin beta 3 class III)
- LYRM2 (LYR motif containing 2)
- PWP2 (PWP2 small subunit processome component)
- PSMC3IP (PSMC3 interacting protein)
- KPTN (kaptin, actin binding protein)
- EFCAB5 (EF-hand calcium binding domain 5)
- TMEM87B (transmembrane protein 87B)
- EFCAB13 (EF-hand calcium binding domain 13)
- CRHR2 (corticotropin releasing hormone receptor 2)
- MRS2 (magnesium transporter MRS2)
- KCNE3 (potassium voltage-gated channel subfamily E regulatory subunit 3)
- NFXL1 (nuclear transcription factor, X-box binding like 1)
- ENPP5 (ectonucleotide pyrophosphatase/phosphodiesterase family member 5)
- BNIPL (BCL2 interacting protein like)
- PPP1R26 (protein phosphatase 1 regulatory subunit 26)
- TUNAR (transmembrane neural differentiation associated intracellular calcium regulator)
- PPP6R2 (protein phosphatase 6 regulatory subunit 2)
- ACAA1 (acetyl-CoA acyltransferase 1)
- PITPNM3 (PITPNM family member 3)
- SPDL1 (spindle apparatus coiled-coil protein 1)
- GPR137C (G protein-coupled receptor 137C)
- SHISA4 (shisa family member 4)
- TMEM200B (transmembrane protein 200B)
- PROKR2 (prokineticin receptor 2)
- C20orf96 (chromosome 20 open reading frame 96)
- SLC30A10 (solute carrier family 30 member 10)
- PSTPIP1 (proline-serine-threonine phosphatase interacting protein 1)
- SCUBE3 (signal peptide, CUB domain and EGF like domain containing 3)
- MAP3K6 (mitogen-activated protein kinase kinase kinase 6)
- AZU1 (azurocidin 1)
- ABHD2 (abhydrolase domain containing 2, acylglycerol lipase)
- FA2H (fatty acid 2-hydroxylase)
- AHRR (aryl hydrocarbon receptor repressor)
- LETM1 (leucine zipper and EF-hand containing transmembrane protein 1)
- CLPTM1L (CLPTM1 like)
- BORCS5 (BLOC-1 related complex subunit 5)
- ACTN1 (actinin alpha 1)
- RASSF5 (Ras association domain family member 5)
- KANSL1L (KAT8 regulatory NSL complex subunit 1 like)
- FGF13 (fibroblast growth factor 13)
- SATB2 (SATB homeobox 2)
- OGFRL1 (opioid growth factor receptor like 1)
- ZNF157 (zinc finger protein 157)
- TMED3 (transmembrane p24 trafficking protein 3)
- ANGPTL2 (angiopoietin like 2)
- MVB12B (multivesicular body subunit 12B)
- FAT4 (FAT atypical cadherin 4)
- MGST2 (microsomal glutathione S-transferase 2)
- PIGH (phosphatidylinositol glycan anchor biosynthesis class H)
- FSCN3 (fascin actin-bundling protein 3)
- DDX60 (DExD/H-box helicase 60)
- SLC49A3 (solute carrier family 49 member 3)

Gene list: OSR2
odd-skipped related transciption factor 2. OSR2 is a mammalian homolog of the Drosophila odd-skipped family of transcription factors (Lan et al., 2004 [PubMed 15175245]).[supplied by OMIM, Mar 2008] (NCBI Entrez Gene Database, 116039)
